CPC009 A549 6H-BRD-K10114046-10.0
Homo sapiens, Enrichr library LINCS L1000 Chem Pert

Set type: genes differentially expressed after treatment with a drug or compound
Resource: https://clue.io/

Up-regulated or higher (37):
AAK1, ABCD3, ADH5, ANGEL2, ASRGL1, ATXN2L, BCL2, BTF3P11, C2CD5, CAPN10, CDC14A, CEP72, CLN8, COL4A3, COPS8, DDX28, DNTTIP2, EZR, GRID2, HINT1, IL22RA1, IPO9, JUN, NRIP3, OGFRL1,
PPFIBP2, PPIA, PRPF18, PSORS1C2, SLC27A3, SLC5A6, SMYD3, SNCA, TANC2, UBQLN2, UCP3, ZKSCAN5

Down-regulated or lower (46):
- HOXA11 (homeobox A11)
- KLHL21 (kelch like family member 21)
- AHNAK (AHNAK nucleoprotein)
- CACNA1I (calcium voltage-gated channel subunit alpha1 I)
- GNPAT (glyceronephosphate O-acyltransferase)
- DAG1 (dystroglycan 1)
- CEP135 (centrosomal protein 135)
- ELK4 (ETS transcription factor ELK4)
- EML3 (EMAP like 3)
- BBS4 (Bardet-Biedl syndrome 4)
- DNAJC1 (DnaJ heat shock protein family (Hsp40) member C1)
- HFE (homeostatic iron regulator)
- TRIB1 (tribbles pseudokinase 1)
- ABHD2 (abhydrolase domain containing 2, acylglycerol lipase)
- B3GALT1 (beta-1,3-galactosyltransferase 1)
- DNASE1L1 (deoxyribonuclease 1 like 1)
- EED (embryonic ectoderm development)
- AHSA1 (activator of HSP90 ATPase activity 1)
- HNRNPH2 (heterogeneous nuclear ribonucleoprotein H2)
- CD8A (CD8 subunit alpha)
- CLN5 (CLN5 lysosomal BMP synthase)
- SZRD1 (SUZ RNA binding domain containing 1)
- BBX (BBX high mobility group box domain containing)
- PCM1 (pericentriolar material 1)
- GNAQ (G protein subunit alpha q)
- FAM131B (family with sequence similarity 131 member B)
- CENPC (centromere protein C)
- GRM1 (glutamate metabotropic receptor 1)
- DYNLL1 (dynein light chain LC8-type 1)
- CD86 (CD86 molecule)
- GAS2 (growth arrest specific 2)
- APPBP2 (amyloid beta precursor protein binding protein 2)
- CCND3 (cyclin D3)
- CAPZA2 (capping actin protein of muscle Z-line subunit alpha 2)
- CRY2 (cryptochrome circadian regulator 2)
- ADAMTS2 (ADAM metallopeptidase with thrombospondin type 1 motif 2)
- ASXL2 (ASXL transcriptional regulator 2)
- ATXN7L1 (ataxin 7 like 1)
- MELK (maternal embryonic leucine zipper kinase)
- ASB4 (ankyrin repeat and SOCS box containing 4)
- SGF29 (SAGA complex associated factor 29)
- ATP8B4 (ATPase phospholipid transporting 8B4 (putative))
- STAT3 (signal transducer and activator of transcription 3)
- AIMP2 (aminoacyl tRNA synthetase complex interacting multifunctional protein 2)
- DSP (desmoplakin)
- STAT5B (signal transducer and activator of transcription 5B)
